# CPC001 HCC515 24H-bd 1063 dihydrochloride-10.0

Organism: Homo sapiens
Source: Enrichr library LINCS L1000 Chem Pert
Set type: genes differentially expressed after treatment with a drug or compound
Resource: https://clue.io/

Up-regulated or higher (144):
- ABHD6 (abhydrolase domain containing 6, acylglycerol lipase)
- ACD (ACD shelterin complex subunit and telomerase recruitment factor)
- ADGRG1 (adhesion G protein-coupled receptor G1)
- AMPH (amphiphysin)
- ANXA2P2 (annexin A2 pseudogene 2)
- ANXA7 (annexin A7)
- APMAP (adipocyte plasma membrane associated protein)
- BRD3OS (BRD3 opposite strand)
- CASKIN2 (CASK interacting protein 2)
- CAST (calpastatin)
- CCDC30 (coiled-coil domain containing 30)
- CCND2 (cyclin D2)
- CD163 (CD163 molecule)
- CDC14B (cell division cycle 14B)
- CDH3 (cadherin 3)
- COPS7B (COP9 signalosome subunit 7B)
- COPS8 (COP9 signalosome subunit 8)
- CPOX (coproporphyrinogen oxidase)
- CXCR5 (C-X-C motif chemokine receptor 5)
- CYP2E1 (cytochrome P450 family 2 subfamily E member 1)
- DEFB1 (defensin beta 1)
- DNMT1 (DNA methyltransferase 1)
- DOCK9 (dedicator of cytokinesis 9)
- DTNA (dystrobrevin alpha)
- EI24 (EI24 autophagy associated transmembrane protein)
- ENPP1 (ectonucleotide pyrophosphatase/phosphodiesterase 1)
- EP300 (EP300 lysine acetyltransferase)
- ETF1 (eukaryotic translation termination factor 1)
- FERMT2 (FERM domain containing kindlin 2)
- FGFR4 (fibroblast growth factor receptor 4)
- FOXM1 (forkhead box M1)
- FSD1 (fibronectin type III and SPRY domain containing 1)
- GABBR2 (gamma-aminobutyric acid type B receptor subunit 2)
- GCLC (glutamate-cysteine ligase catalytic subunit)
- GNG5 (G protein subunit gamma 5)
- GTPBP8 (GTP binding protein 8)
- HADH (hydroxyacyl-CoA dehydrogenase)
- HAVCR1 (hepatitis A virus cellular receptor 1)
- HLA-DRA (major histocompatibility complex, class II, DR alpha)
- HUS1 (HUS1 checkpoint clamp component)
- IDH3G (isocitrate dehydrogenase (NAD(+)) 3 non-catalytic subunit gamma)
- IER3 (immediate early response 3)
- IFNAR1 (interferon alpha and beta receptor subunit 1)
- IFT81 (intraflagellar transport 81)
- IGF1R (insulin like growth factor 1 receptor)
- IGHM (immunoglobulin heavy constant mu)
- IGHMBP2 (immunoglobulin mu DNA binding protein 2)
- IL16 (interleukin 16)
- IL1R2 (interleukin 1 receptor type 2)
- IL6ST (interleukin 6 cytokine family signal transducer)
- IPPK (inositol-pentakisphosphate 2-kinase)
- ITGB1BP1 (integrin subunit beta 1 binding protein 1)
- ITGBL1 (integrin subunit beta like 1)
- ITPR1 (inositol 1,4,5-trisphosphate receptor type 1)
- KAT7 (lysine acetyltransferase 7)
- KAZN (kazrin, periplakin interacting protein)
- KBTBD11 (kelch repeat and BTB domain containing 11)
- KCNF1 (potassium voltage-gated channel modifier subfamily F member 1)
- KCNMA1 (potassium calcium-activated channel subfamily M alpha 1)
- KCNS3 (potassium voltage-gated channel modifier subfamily S member 3)
- KHDRBS3 (KH RNA binding domain containing, signal transduction associated 3)
- KIF17 (kinesin family member 17)
- KLHL27 (kelch like family member 27)
- KLHL9 (kelch like family member 9)
- KRT19P2 (keratin 19 pseudogene 2)
- LAMA5 (laminin subunit alpha 5)
- LGALS8 (galectin 8)
- LGR4 (leucine rich repeat containing G protein-coupled receptor 4)
- LMNB2 (lamin B2)
- LMO4 (LIM domain only 4)
- LMX1B (LIM homeobox transcription factor 1 beta)
- LOC145678
- LSM14A (LSM14A mRNA processing body assembly factor)
- LY75 (lymphocyte antigen 75)
- MAB21L1 (mab-21 like 1)
- MARS1 (methionyl-tRNA synthetase 1)
- MDN1 (midasin AAA ATPase 1)
- MEAK7 (MTOR associated protein MEAK7)
- MMP2 (matrix metallopeptidase 2)
- MPP3 (MAGUK p55 scaffold protein 3)
- MPZL1 (myelin protein zero like 1)
- MSX1 (msh homeobox 1)
- NFIB (nuclear factor I B)
- NPM1 (nucleophosmin 1)
- NPR1 (natriuretic peptide receptor 1)
- NPRL3 (NPR3 like, GATOR1 complex subunit)
- NRG1 (neuregulin 1)
- NRIP3 (nuclear receptor interacting protein 3)
- NRXN2 (neurexin 2)
- NTRK2 (neurotrophic receptor tyrosine kinase 2)
- OGFRL1 (opioid growth factor receptor like 1)
- OSBPL7 (oxysterol binding protein like 7)
- P2RY2 (purinergic receptor P2Y2)
- PARM1 (prostate androgen-regulated mucin-like protein 1)
- PATJ (PATJ crumbs cell polarity complex component)
- PCSK2 (proprotein convertase subtilisin/kexin type 2)
- PLA2G2E (phospholipase A2 group IIE)
- PMP22 (peripheral myelin protein 22)
- PRKX (protein kinase cAMP-dependent X-linked catalytic subunit)
- PRPF18 (pre-mRNA processing factor 18)
- PRR16 (proline rich 16)
- PRY (PTPN13 like Y-linked)
- PSMF1 (proteasome inhibitor subunit 1)
- PSORS1C2 (psoriasis susceptibility 1 candidate 2)
- RELB (RELB proto-oncogene, NF-kB subunit)
- RNF19B (ring finger protein 19B)
- RPAIN (RPA interacting protein)
- RRN3P1 (RRN3 pseudogene 1)
- SERPINA6 (serpin family A member 6)
- SFRP1 (secreted frizzled related protein 1)
- SH2D3A (SH2 domain containing 3A)
- SOS2 (SOS Ras/Rho guanine nucleotide exchange factor 2)
- SYT1 (synaptotagmin 1)
- SYT11 (synaptotagmin 11)
- TAF9B (TATA-box binding protein associated factor 9b)
- TAFAZZIN (tafazzin, phospholipid-lysophospholipid transacylase)
- TAPBPL (TAP binding protein like)
- TAX1BP1 (Tax1 binding protein 1)
- TBC1D1 (TBC1 domain family member 1)
- TBX10 (T-box transcription factor 10)
- TCP11L1 (t-complex 11 like 1)
- TIMP3 (TIMP metallopeptidase inhibitor 3)
- TJAP1 (tight junction associated protein 1)
- TM4SF1 (transmembrane 4 L six family member 1)
- TM9SF1 (transmembrane 9 superfamily member 1)
- TMPRSS3 (transmembrane serine protease 3)
- TNFRSF9 (TNF receptor superfamily member 9)
- TOMM34 (translocase of outer mitochondrial membrane 34)
- TPI1 (triosephosphate isomerase 1)
- TSKU (tsukushi, small leucine rich proteoglycan)
- TXNRD1 (thioredoxin reductase 1)
- UBR7 (ubiquitin protein ligase E3 component n-recognin 7)
- WNT6 (Wnt family member 6)
- WSB1 (WD repeat and SOCS box containing 1)
- XPNPEP1 (X-prolyl aminopeptidase 1)
- YME1L1 (YME1 like 1 ATPase)
- ZNF10 (zinc finger protein 10)
- ZNF33B (zinc finger protein 33B)
- ZNF783 (zinc finger protein 783)
- ZNF787 (zinc finger protein 787)
- ZNF79 (zinc finger protein 79)
- ZNHIT2 (zinc finger HIT-type containing 2)
- ZNHIT3 (zinc finger HIT-type containing 3)
- ZNHIT6 (zinc finger HIT-type containing 6)

Down-regulated or lower (131):
- ABCF3 (ATP binding cassette subfamily F member 3)
- ACACB (acetyl-CoA carboxylase beta)
- ACSBG1 (acyl-CoA synthetase bubblegum family member 1)
- ADAMTS7 (ADAM metallopeptidase with thrombospondin type 1 motif 7)
- ADAMTS9 (ADAM metallopeptidase with thrombospondin type 1 motif 9)
- ADAP2 (ArfGAP with dual PH domains 2)
- AKR1C1 (aldo-keto reductase family 1 member C1)
- ALDH6A1 (aldehyde dehydrogenase 6 family member A1)
- AMIGO2 (adhesion molecule with Ig like domain 2)
- AMMECR1 (AMMECR nuclear protein 1)
- ANKMY1 (ankyrin repeat and MYND domain containing 1)
- AP1M2 (adaptor related protein complex 1 subunit mu 2)
- APOC4 (apolipoprotein C4)
- AQP1 (aquaporin 1 (Colton blood group))
- ARHGAP15 (Rho GTPase activating protein 15)
- ARHGAP35 (Rho GTPase activating protein 35)
- ARHGEF6 (Rac/Cdc42 guanine nucleotide exchange factor 6)
- ASGR2 (asialoglycoprotein receptor 2)
- ATF4 (activating transcription factor 4)
- ATP2C1 (ATPase secretory pathway Ca2+ transporting 1)
- ATP6V1F (ATPase H+ transporting V1 subunit F)
- ATXN2L (ataxin 2 like)
- ATXN7L1 (ataxin 7 like 1)
- B4GALT7 (beta-1,4-galactosyltransferase 7)
- BABAM2 (BRISC and BRCA1 A complex member 2)
- BCKDK (branched chain keto acid dehydrogenase kinase)
- BCLAF1 (BCL2 associated transcription factor 1)
- BLNK (B cell linker)
- BLOC1S1 (biogenesis of lysosomal organelles complex 1 subunit 1)
- C1orf159 (chromosome 1 open reading frame 159)
- C2orf72 (chromosome 2 open reading frame 72)
- CACTIN (cactin, spliceosome C complex subunit)
- CALCB (calcitonin related polypeptide beta)
- CALCOCO1 (calcium binding and coiled-coil domain 1)
- CALM1 (calmodulin 1)
- CALU (calumenin)
- CAPZB (capping actin protein of muscle Z-line subunit beta)
- CASP10 (caspase 10)
- CASP2 (caspase 2)
- CASP6 (caspase 6)
- CCDC106 (coiled-coil domain containing 106)
- CCDC33 (coiled-coil domain containing 33)
- CCDC40 (coiled-coil domain 40 molecular ruler complex subunit)
- CCHCR1 (coiled-coil alpha-helical rod protein 1)
- CD40 (CD40 molecule)
- CD59 (CD59 molecule (CD59 blood group))
- CDK2 (cyclin dependent kinase 2)
- CENPM (centromere protein M)
- CEP72 (centrosomal protein 72)
- CEP83 (centrosomal protein 83)
- CIB2 (calcium and integrin binding family member 2)
- CLDN7 (claudin 7)
- CLN8 (CLN8 transmembrane ER and ERGIC protein)
- CNOT4 (CCR4-NOT transcription complex subunit 4)
- CNPPD1 (cyclin Pas1/PHO80 domain containing 1)
- COBLL1 (cordon-bleu WH2 repeat protein like 1)
- COL11A2 (collagen type XI alpha 2 chain)
- COL8A1 (collagen type VIII alpha 1 chain)
- CYLD (CYLD lysine 63 deubiquitinase)
- DCP1A (decapping mRNA 1A)
- DCPS (decapping enzyme, scavenger)
- DDX19A (DEAD-box helicase 19A)
- DDX23 (DEAD-box helicase 23)
- DEXI (Dexi homolog)
- DHRS2 (dehydrogenase/reductase 2)
- DHX9 (DExH-box helicase 9)
- DLEC1 (DLEC1 cilia and flagella associated protein)
- DNAL4 (dynein axonemal light chain 4)
- DNASE2 (deoxyribonuclease 2, lysosomal)
- DOK4 (docking protein 4)
- DPYD (dihydropyrimidine dehydrogenase)
- DSCR4 (Down syndrome critical region 4)
- EGR4 (early growth response 4)
- EHD1 (EH domain containing 1)
- EIF1AX (eukaryotic translation initiation factor 1A X-linked)
- EMC7 (ER membrane protein complex subunit 7)
- ERBB3 (erb-b2 receptor tyrosine kinase 3)
- FAM163A (family with sequence similarity 163 member A)
- FBXO38 (F-box protein 38)
- FKBP8 (FKBP prolyl isomerase 8)
- GAS2 (growth arrest specific 2)
- GOLGB1 (golgin B1)
- GPAA1 (glycosylphosphatidylinositol anchor attachment 1)
- GSDME (gasdermin E)
- GTF2H3 (general transcription factor IIH subunit 3)
- GUCY1B1 (guanylate cyclase 1 soluble subunit beta 1)
- GULP1 (GULP PTB domain containing engulfment adaptor 1)
- HAT1 (histone acetyltransferase 1)
- HCN2 (hyperpolarization activated cyclic nucleotide gated potassium and sodium channel 2)
- HEBP1 (heme binding protein 1)
- HHEX (hematopoietically expressed homeobox)
- HLA-DMA (major histocompatibility complex, class II, DM alpha)
- HLF (HLF transcription factor, PAR bZIP family member)
- HLTF (helicase like transcription factor)
- HPCAL4 (hippocalcin like 4)
- KDELR2 (KDEL endoplasmic reticulum protein retention receptor 2)
- LTA (lymphotoxin alpha)
- LYRM1 (LYR motif containing 1)
- NALF2 (NALCN channel auxiliary factor 2)
- NOSIP (nitric oxide synthase interacting protein)
- NRIP1 (nuclear receptor interacting protein 1)
- NTRK2 (neurotrophic receptor tyrosine kinase 2)
- NXT1 (nuclear transport factor 2 like export factor 1)
- PAPPA2 (pappalysin 2)
- PHKB (phosphorylase kinase regulatory subunit beta)
- PPIG (peptidylprolyl isomerase G)
- PRB1 (proline rich protein BstNI subfamily 1)
- PRKACA (protein kinase cAMP-activated catalytic subunit alpha)
- PSMC6 (proteasome 26S subunit, ATPase 6)
- PVRIG (PVR related immunoglobulin domain containing)
- QTMAN (queuosine-tRNA mannosyltransferase)
- RNH1 (ribonuclease/angiogenin inhibitor 1)
- RRN3 (RNA polymerase I transcription factor RRN3)
- SGCB (sarcoglycan beta)
- SGF29 (SAGA complex associated factor 29)
- SIKE1 (suppressor of IKBKE 1)
- SLC25A16 (solute carrier family 25 member 16)
- SMC4 (structural maintenance of chromosomes 4)
- SPX (spexin hormone)
- ST3GAL5 (ST3 beta-galactoside alpha-2,3-sialyltransferase 5)
- TACC2 (transforming acidic coiled-coil containing protein 2)
- TMED10 (transmembrane p24 trafficking protein 10)
- TNFRSF4 (TNF receptor superfamily member 4)
- TOR1A (torsin family 1 member A)
- VPS28 (VPS28 subunit of ESCRT-I)
- WDR26 (WD repeat domain 26)
- YJU2 (YJU2 splicing factor homolog)
- ZNF287 (zinc finger protein 287)
- ZNF821 (zinc finger protein 821)
- ZNF862 (zinc finger protein 862)
- ZNF91 (zinc finger protein 91)
